# Elacridar

Organism: Homo sapiens
Source: Enrichr library LINCS L1000 Chem Pert Consensus Sigs
Set type: genes differentially expressed after treatment with a drug or compound
Resource: https://maayanlab.cloud/sigcom-lincs/#/Download

Up-regulated or higher (247):
NRIP3, ASPM, HMGB3, AURKB, KIF20A, CILP, LPAR6, PYCARD, BPIFA1, PAEP, PIK3C2B, ATF1, DDX39A, ARHGAP29, TRIP13, WTAP, SLC38A2, MFGE8, RPRD2, WASF1, MSH6, SCG2, SHC1, BHLHE41, HOMER3,
PPP1R1A, EXPH5, CCL2, SLC39A8, SUV39H1, GOLT1B, PDGFD, PDGFRL, KLK6, KCNJ8, CD52, KLK2, BCAM, JPT2, CALR, CCL21, ARHGDIB, LPAR1, KLK3, CYTL1, GAL, CDKN1B, MMP13, RAB3B, LGR4,
MSMB, TLE5, ME1, SVEP1, DENND3, HMGCS1, MAP7, TOP2A, MYC, SLC1A3, TLN1, SLC16A7, DCUN1D4, CTSZ, LAMA3, GNA14, FASN, HSD17B2, TIMM9, GNAI1, RFTN1, FAM13A, SERPINF1, RGS17, CCDC85B,
POLE2, MRPS35, C7, ASPH, AOC3, FAT2, YARS2, GTPBP8, RPS4Y1, WASHC4, DHRS9, NPY, FRZB, BRD3, ERG, PEX11A, CCDC91, DENND1B, SNCA, GPX4, NSG1, ADIPOQ, CAB39, DPP4, MRPS2,
SYT1, PTN, CEACAM1, CASD1, PLAC8, NEFH, NR1D2, RELN, TIPARP, CD164, TIMM13, ADH1B, SLC6A8, LPL, PTGER3, TARP, TWIST1, ACAT2, SRC, SF3A2, RET, TOR1A, C1QA, CPB1, FZD4,
PDE3B, DLGAP5, CD36, AKR1C2, LY6E, DNM1L, TBC1D8, INSIG1, MEX3D, CREB1, FRMD4B, KRT14, STUB1, ATN1, OLFM1, MED21, CCL19, EFNA1, GALNT6, ST3GAL6, PIEZO2, CTBP1, FADS1, LY86, PAXIP1,
LAP3, DEGS1, VLDLR, FGF13, HOPX, RECQL, EIF1AY, G0S2, PRKAR2B, SC5D, RGL1, CEBPA, GZMK, ABCA8, CCNG2, FDFT1, PEG10, NOVA1, ADGRG2, LAT2, NR2F1, IPO13, DEPTOR, ADRB2, PYROXD1,
SQLE, FABP4, KDM5D, MMP9, IFNGR1, NR2F2, GNE, MPHOSPH6, PLK2, GCH1, MME, AKR1C1, AUH, CGA, POMZP3, CCNB2, PLIN1, NVL, MPDZ, HMGN3, LACTB2, NME3, PIP, C2CD5, YWHAE,
SHB, FBN2, UGT2B28, LSM7, GAS1, PRDX2, CEP170, TYMS, PKP2, TOGARAM1, ADORA2B, CDH5, SINHCAF, THBS1, GALNT14, TFPI2, DOCK4, CYB5A, FMO2, MCM6, HOXC10, SLIT2, TIMM17A, CTDSP1, LDHB,
TXNRD1, APOD, CXCL12, NELL2, ASS1, CMAS, GAPDH, STEAP1, CA2, ACSL1, SFRP1, LMNB2, CTNND1, RGS5, ETNK1, CD9, FGFBP1, EPB41L3, RPL36AL, PPARG, LXN, OPN3

Down-regulated or lower (247):
ABAT, ABCG1, ADD3, AGR2, ALCAM, ALDH1A2, ALDH5A1, ALOX5, ALOX5AP, ANXA11, ANXA3, ANXA6, APOB, APOL1, ARL3, ARMCX2, ARMCX3, ARNT2, ARPP19, ASNS, ATP1A1, ATP5PD, BCL2A1, C2, C4BPA,
C5AR1, CAMP, CCN2, CD40, CD55, CDKN1A, CEACAM6, CEP70, CFAP298, CFI, CHMP6, CHST11, CHST15, CIAO3, CLC, CLTB, COL6A1, COL6A2, CRISPLD2, CSRP2, CTNNAL1, CUTA, CXADR, CXCL5, CXCL8,
CYB561, CYP4B1, DACT1, DDAH1, DEFB1, DIRAS3, DKK1, DLX5, DNAJC6, DRC9, DSG2, DST, DSTN, DUOX2, E2F2, ECI2, EDN1, EDN3, EFHD1, ELP1, ENO2, ENPP4, ENTPD1, EPCAM, ERGIC3,
EZR, F2RL1, FABP1, FAM107A, FAM171A1, FCGBP, FCGR3B, FGFR4, FOLR1, FPR1, FZD1, GAD1, GADD45A, GALC, GALNT10, GALNT12, GFAP, GFPT2, GPM6A, GPM6B, GPR20, GREB1, GRIA2, GSTM3, GSTZ1,
HEPH, HK1, HLA-DQA1, HOXB7, HSPA4, HSPH1, ID1, ID3, IDE, IFI30, IGFBP2, IGFBP5, ISLR, JAG1, JCHAIN, KCNN3, KLF4, KYNU, LAPTM4B, LASP1, LCK, LGALS4, LMO4, LOXL2, LRP4,
LY6H, MAL, MALT1, MCTP1, MEF2C, METRN, MGAM, MICA, MICB, MMP1, MMP11, MSX1, MYOF, MZB1, NCAN, NGRN, NLRP2, NRCAM, NRN1, NT5E, NTRK2, NUCB2, ODC1, OGA, OLFM4,
OSTF1, PALLD, PCDH9, PDGFC, PDGFRA, PDIA3, PDZD8, PDZK1IP1, PENK, PFKL, PLAT, PLBD1, PLCE1, PLEKHB1, PLOD2, PLP2, PMEPA1, PNMA8A, POU2AF1, PPP1R11, PRAME, PRKCQ, PRSS21, PTCH1, PTPRG,
PTPRZ1, PTTG1IP, QPCT, RAB25, RASSF2, RBKS, REEP5, REG1A, RNASET2, RNF11, RNF167, RPS26, RRAGD, RUBCNL, S100A10, SARAF, SAT1, SCGB2A1, SCN3A, SDC2, SERINC5, SERPINA1, SERPINB1, SERPINE1, SH3YL1,
SLC25A14, SLC2A1, SLC2A10, SLC39A4, SLC5A6, SLC7A7, SLPI, SMC6, SOD1, SORD, SORT1, SPINK4, SPINT2, SPP1, SRGN, SRPX2, STC2, STXBP6, SULF1, SULT1C2, TACSTD2, TCTN3, TESK1, TFF1, TFF3,
TLR4, TM4SF20, TM9SF3, TNFRSF21, TNFSF13, TP53I3, TPD52, TRAPPC3, TRIB3, TSC22D3, TSPAN6, TSPAN7, USP11, VAMP8, WBP1L, WLS, YAP1, YME1L1, ZBTB18, ZEB1, ZNF395, ZNF423
